MGS643 Human skel musc age40to60y v age20to30y GSE47881
Homo sapiens, Enrichr library SysMyo Muscle Gene Sets

Study: GSE47881
Set type: genes differentially expressed in disease samples or models against controls
Resource: http://sys-myo.rhcloud.com/

Up-regulated or higher (5):
- B3GALNT2 (beta-1,3-N-acetylgalactosaminyltransferase 2)
- GREB1L (GREB1 like retinoic acid receptor coactivator)
- RADX (RPA1 related single stranded DNA binding protein, X-linked)
- RBFOX2 (RNA binding fox-1 homolog 2)
- SKAP2 (src kinase associated phosphoprotein 2)
